Organism: Homo sapiens
Source: Harmonizome dataset CMAP Signatures of Differentially Expressed Genes for Small Molecules
Set type: small molecule perturbation
Association: gene-small molecule associations by differential expression of gene following small molecule perturbation
Measurement: gene expression by microarray

Increased expression (100):
ZBTB43 APC RBM5 ATN1 OR10H1 MED18 PCDHA9 RPL18 MCC AMT TGM2 MXD4 TMC6 NCKIPSD UBQLN4 SEMA6A MAP3K5 GINS4 THOC5 EIF4EBP2 CDC14B AQP3 MITF CDK12 ZNF446
H4C6 SCAND2P TBX2 MOB1A MAPK8IP3 EXOG RNF19B CROT GNL3L JHY MYB GNG13 DGKE FOXN3 ZMYND8 TRIM3 TRIM16 ALDOB TNFRSF11B CFLAR LRRFIP1 PCDH9 ZNF652 GSPT1 ITPR2
CACNG4 TNK2 STAG3L4 DBF4B MBNL2 OAS3 HSD17B11 LOXL2 CAPN6 PPP2R1B MAP3K1 MLLT10 REPS1 FUT6 MAOB SH3BP2 PCDHA6 ATF7IP SVEP1 ASB1 RIN3 GPER1 DNM3 BICD1 NFATC3
ADAMTSL3 PSD3 FLOT1 SUZ12P1 LDLRAD4 PSMB2 ABHD18 NME5 IFNAR1 TAS2R1 IRF2BP1 ADAP2 AUTS2 TRIB2 FBXW4P1 CASP2 RNFT1 SNCA SFXN3 MMP25 BAHCC1 SDC2 LRRC8B NTF3 ZNF451

Decreased expression (100):
- ACAD10 (acyl-CoA dehydrogenase family member 10)
- ADM (adrenomedullin)
- ANXA2P3 (annexin A2 pseudogene 3)
- ARC (activity regulated cytoskeleton associated protein)
- ARHGEF17 (Rho guanine nucleotide exchange factor 17)
- ASPHD1 (aspartate beta-hydroxylase domain containing 1)
- ATXN2 (ataxin 2)
- BGLAP (bone gamma-carboxyglutamate protein)
- BICRA (BRD4 interacting chromatin remodeling complex associated protein)
- CA5BP1 (carbonic anhydrase 5B pseudogene 1)
- CBX4 (chromobox 4)
- CEMIP (cell migration inducing hyaluronidase 1)
- CGREF1 (cell growth regulator with EF-hand domain 1)
- CHAC1 (ChaC glutathione specific gamma-glutamylcyclotransferase 1)
- CISH (cytokine inducible SH2 containing protein)
- CNGB3 (cyclic nucleotide gated channel subunit beta 3)
- CUZD1 (CUB and zona pellucida like domains 1)
- CXCL12 (C-X-C motif chemokine ligand 12)
- CYP26A1 (cytochrome P450 family 26 subfamily A member 1)
- DGCR11 (DiGeorge syndrome critical region gene 11)
- EGR3 (early growth response 3)
- EHMT1 (euchromatic histone lysine methyltransferase 1)
- EPPK1 (epiplakin 1)
- F3 (coagulation factor III, tissue factor)
- FBXO31 (F-box protein 31)
- FHL2 (four and a half LIM domains 2)
- FURIN (furin, paired basic amino acid cleaving enzyme)
- GEMIN8 (gem nuclear organelle associated protein 8)
- GJA1 (gap junction protein alpha 1)
- GK3 (glycerol kinase 3)
- GLB1L2 (galactosidase beta 1 like 2)
- GNAZ (G protein subunit alpha z)
- GPR143 (G protein-coupled receptor 143)
- GRAMD4 (GRAM domain containing 4)
- HLA-J (major histocompatibility complex, class I, J (pseudogene))
- HSPB8 (heat shock protein family B (small) member 8)
- IER3 (immediate early response 3)
- IGFBP4 (insulin like growth factor binding protein 4)
- KIAA0319L (KIAA0319 like)
- KREMEN2 (kringle containing transmembrane protein 2)
- L2HGDH (L-2-hydroxyglutarate dehydrogenase)
- MAP4K2 (mitogen-activated protein kinase kinase kinase kinase 2)
- MGC12488
- MPPED2 (metallophosphoesterase domain containing 2)
- MSX1 (msh homeobox 1)
- MTA2 (metastasis associated 1 family member 2)
- MYL5 (myosin light chain 5)
- NABP2 (nucleic acid binding protein 2)
- NFE2L3 (NFE2 like bZIP transcription factor 3)
- NKAIN1 (sodium/potassium transporting ATPase interacting 1)
- NLRX1 (NLR family member X1)
- NMU (neuromedin U)
- NPY1R (neuropeptide Y receptor Y1)
- NPY5R (neuropeptide Y receptor Y5)
- OASL (2'-5'-oligoadenylate synthetase like)
- PDZK1 (PDZ domain containing 1)
- POLL (DNA polymerase lambda)
- PRKAB2 (protein kinase AMP-activated non-catalytic subunit beta 2)
- PTDSS2 (phosphatidylserine synthase 2)
- PYCR3 (pyrroline-5-carboxylate reductase 3)
- RAB30 (RAB30, member RAS oncogene family)
- RAD54L2 (RAD54 like 2)
- RASGRP1 (RAS guanyl releasing protein 1)
- RBM38 (RNA binding motif protein 38)
- RFNG (RFNG O-fucosylpeptide 3-beta-N-acetylglucosaminyltransferase)
- RFTN1 (raftlin, lipid raft linker 1)
- RIN2 (Ras and Rab interactor 2)
- RPL13P5 (ribosomal protein L13 pseudogene 5)
- SCN1B (sodium voltage-gated channel beta subunit 1)
- SGK1 (serum/glucocorticoid regulated kinase 1)
- SLC47A1 (solute carrier family 47 member 1)
- SMPDL3B (sphingomyelin phosphodiesterase acid like 3B)
- STARD5 (StAR related lipid transfer domain containing 5)
- STEEP1 (STING1 ER exit protein 1)
- SULT2B1 (sulfotransferase family 2B member 1)
- TAF4B (TATA-box binding protein associated factor 4b)
- TBC1D17 (TBC1 domain family member 17)
- TCTN2 (tectonic family member 2)
- TEDC2 (tubulin epsilon and delta complex 2)
- TIMM50 (translocase of inner mitochondrial membrane 50)
- TMEM209 (transmembrane protein 209)
- TPST2 (tyrosylprotein sulfotransferase 2)
- TRAF6 (TNF receptor associated factor 6)
- TRAPPC14 (trafficking protein particle complex subunit 14)
- TRMT2A (tRNA methyltransferase 2A)
- TSKU (tsukushi, small leucine rich proteoglycan)
- WDCP (WD repeat and coiled coil containing)
- WLS (Wnt ligand secretion mediator)
- XK (X-linked Kx blood group antigen, Kell and VPS13A binding protein)
- XRCC3 (X-ray repair cross complementing 3)
- YY2 (YY2 transcription factor)
- ZBTB39 (zinc finger and BTB domain containing 39)
- ZBTB48 (zinc finger and BTB domain containing 48)
- ZMAT5 (zinc finger matrin-type 5)
- ZNF10 (zinc finger protein 10)
- ZNF134 (zinc finger protein 134)
- ZNF639 (zinc finger protein 639)
- ZNF768 (zinc finger protein 768)
- ZNF778 (zinc finger protein 778)
- ZNF816 (zinc finger protein 816)

Gene set: probenecid-2825
